Organism: Homo sapiens
Source: Enrichr library LINCS L1000 Chem Pert
Set type: genes differentially expressed after treatment with a drug or compound
Resource: https://clue.io/

Up-regulated or higher (120):
ACAA2, AKAP13, ALPG, AMT, AMZ2, ANKRD12, ASRGL1, ATG13, AURKA, BFSP1, BRCA1, BSPRY, C5, CASKIN2, CASP8, CCDC144A, CCL17, CCL25, CDHR1, CENPC, CHD5, CNTN1, COQ8A, CPNE6, CPOX,
CRB1, CSK, CXCL11, CYP2W1, CYP51A1, DECR2, DICER1, DPF2, DVL1, EDA, EP300, EPN2, ERC2, ERLIN1, FNBP1, FRS3, GADD45A, GAPDH, GDI2, GRID2, HDGFL3, HSP90B1, HSPH1, IGHM, IL13RA1,
IL17RC, ITCH, ITGA10, ITGB3, ITGB4, JMJD7, JUN, KCND3, LOX, MAGOHB, MAIP1, MELK, MNAT1, NPEPL1, NREP, NRG1, NVL, PDE4DIP, PHGDH, PKLR, PLS1, PLSCR2, PLXDC1, PLXNA1, PLXNB1,
PODXL, POLD4, POLR3F, PRB1, PRX, PTK2B, REEP4, RFPL2, RFX1, RITA1, RNASEH2A, RPA1, RPA2, RPL18, RREB1, SASH3, SIKE1, SLC22A1, SLC29A1, SLC30A10, SLC38A6, SLC38A7, SLC3A2, SMARCD2, SNAPC3,
SNCA, SOD2, SPINK2, SPPL2B, SQLE, SRC, SRPK3, SSBP2, SSTR3, TADA3, TAF4, TAPBPL, TBC1D1, TPM1, TRPM3, VAMP2, VEGFA, VWA7, WASHC3, ZNF586

Down-regulated or lower (73):
CDC25B, RECK, GAP43, TP53BP1, ADAMTS7, MTCL1, APOA1, CD209, F11R, SYK, ACSBG1, NR3C1, NMT1, HLA-DMA, PYGL, ZNF821, CRLF1, ANO2, ARID5B, FH, PSMD9, FOXM1, ART3, NUS1P3, LLPH,
UFM1, ELOVL5, UTP25, GHRHR, RAC2, BDH2, NR3C2, BBS4, ATXN10, LDAH, BCLAF1, ZNF862, EMC7, DCAF11, CD24, AP1M2, ATXN2L, CENPM, RNH1, FMO2, SPAG7, LINC01565, CHKB, ETV5, CD68,
ZNF83, ANO1, MYO1F, ATP2C1, FAIM, SNHG20, MAPKAPK2, NOSIP, HLA-DOA, ATP5F1D, CALU, SH3BP5, H2AC16, BLVRA, GMDS, BOP1, CARMIL1, GYS1, AQP1, ADGRL4, ZNF148, AGL, AOX1

Set: CPC005 HA1E 6H-geldanamycin-10.0
